# CDK2

Organism: Homo sapiens
Source: Enrichr library LINCS L1000 CRISPR KO Consensus Sigs
Set type: genes differentially expressed after knockdown, knockout, mutation or overexpression of the named gene
Resource: https://maayanlab.cloud/sigcom-lincs/#/Download

Up-regulated or higher (246):
RRAD, CHST15, TOX3, ZBED2, MAP4K4, HBEGF, AQP1, RND3, SMURF2, CDH17, IFIT3, IL17RB, MT1X, MAP7, GSTM3, ALDH1A3, AKAP12, TM4SF1, SERPINB5, RRAGD, ISG15, SLC12A2, DPEP1, MAGED2, PHLDA2,
ABAT, TFF3, ADAMTS1, TAP1, ABCG1, COL14A1, IL32, ANXA3, ABHD11, SAT1, FBN2, OGN, SMAD3, PEG3, GAREM1, PSMB8, SRPX2, COCH, MCAM, TUBB2A, SGCE, MAPK13, TRIM16, SERPINB1, DAXX,
PDGFA, KRT23, PPIF, SLC2A10, AKAP1, RNASET2, NRCAM, LITAF, MVP, IFI27, DNAJC1, MORC4, ZMAT3, NEBL, IL6, MLF1, GATA6, SEL1L3, PNMA2, APOL2, GBP1, UCP2, DNAJC12, IRF7, KLF2,
DNAJC6, OSBPL10, PLCE1, INPP4B, REEP1, CEACAM5, AOC1, DRC9, GADD45A, CLIC5, PRSS3, ALCAM, LRP4, TSPAN3, TUFT1, TFF1, LAMA3, BIK, HILPDA, QPRT, RAB11FIP1, TSPAN8, IL1B, FDXR, DDX42,
CXCL8, NPIPB3, F2R, DKK3, SAMD4A, GSTK1, CCN2, LIF, IFIT1, SIK1, CXCL10, SYBU, ZNF91, IL1A, CORO1A, MT1HL1, FABP5, FEZ1, CDKN1C, FHL1, ATF3, PNMA8A, TTC39A, CCL20, PTHLH,
CDKN1A, SPATA20, CEACAM6, S100A14, LOXL2, F2RL1, EIF5A, FOSL2, HMOX1, DNAJA3, CCND2, RBP1, CCN1, KLF6, SPRR1B, VWF, GEM, SPATS2L, GPRC5A, LIMK2, RAB29, RHOC, IER3, MCL1, TIPARP,
TOX, IFI44L, ISG20, FILIP1L, CTSS, TJP2, SMCO4, CLTB, IFI6, RBM34, CHGB, MT2A, OXA1L, ARHGEF3, FGF1, CRYAB, PSMB9, LGALS3BP, PEG10, ITGAV, TNFAIP3, CCNE2, TICAM1, GNAS, ABLIM1,
RGS5, ASAP1, FLNB, FAR2, TNFSF10, CACNA1D, MT1F, S100A7, FAM171A1, IFIT2, AREG, SP110, IFI44, APBB2, TSPAN1, MXRA7, KRT14, RALA, JAM2, TNIP1, GYG1, MX1, STK39, DNAJB1, SULT1C2,
TUBB2B, WLS, GPX2, SOBP, RFC2, SQOR, TGFA, BAMBI, SLC39A14, RAB40B, GMDS, MT1E, AOX1, SP100, ICAM2, PTPRN2, LAMC2, PI3, CLCC1, LGALS4, KLF4, RARRES1, SOX9, MX2, PROM1,
TNFRSF10B, CARD10, PALLD, MT1H, DHRS2, GSK3B, PPP1R9A, ACKR3, SERPINB6, LIPG, PIEZO2, EDN3, SLC2A6, KCTD12, CERS6, FERMT1, GBP2, RGS4, RNF128, PLAT, COQ8A

Down-regulated or lower (243):
ITGAE, COL4A5, FBXL14, PARVB, SHROOM2, DAPK1, KIF18A, CRYM, CCNA2, LBR, CDCA8, TWF1, CLC, ZBTB18, WWC3, SELENBP1, FAM3C, BCLAF1, CDK1, PLPP3, YKT6, PRKAR2B, CALR, FOLR1, SETD1B,
CHI3L1, SLC38A2, ASPM, MMP7, AURKB, CDH1, FOXM1, DNM1L, ATF1, OIP5, BUB1, HNRNPA3, PARPBP, CENPF, CA12, DEPDC1, NDN, AGL, TMPO, NUSAP1, SUB1, PBK, PSRC1, CDC25C, CENPA,
ESPL1, WTAP, PMCH, NEMP1, UBE2C, KIF14, SP3, RNF41, KIF4A, HJURP, PRC1, GPR88, HMGB2, JCHAIN, CENPE, MYBL1, KIF20A, NEK2, CKS2, CDKN3, PPP1CB, CMTM6, TMT1A, APOBEC3B, CRISP3,
KIF23, RACGAP1, DBF4, KANSL2, FBLN1, ROCK1, SPRY1, CDK19, PTTG1, MMP9, PLK1, GTSE1, TOP2A, NNMT, NEIL3, UBL3, LTBP1, PCF11, TRAPPC8, TROAP, LUM, XPOT, PIGN, SCAF11, CEP55,
CHAC1, TMEM158, CYP1B1, SPAG5, SYPL1, PFDN5, AURKA, TACC3, MDFIC, ZNF586, MTMR9, RBX1, CCP110, RESF1, HMMR, ZDHHC17, SMCHD1, HNRNPA1, TSPYL5, NTS, MPHOSPH9, ACSM3, GNG11, MGAT2, PRG2,
TRMT5, SERPINF1, TIPRL, NRGN, UBE2N, TSFM, HNRNPH3, IMPA2, CDK2, HP, ALDH2, SLC30A1, SPP1, LTA4H, BRD8, CKAP2, ARL6IP1, ABCC4, KRAS, ANPEP, HBD, TARDBP, CPS1, CP, PAFAH1B1,
SHMT2, TIA1, FOXF2, CDCA3, DCT, TPX2, HMGB3, EDRF1, TMX1, CCNB2, NLRP2, ANGEL2, DLGAP5, LRRC15, PTP4A2, IARS2, ANO3, COL1A2, PDGFC, ANP32E, PMEL, PIMREG, ATMIN, BIRC5, TFPI2,
TTK, ASF1A, PLXNC1, CAND1, UBE2S, SPON1, LTF, CBX5, SSBP3, FGA, CEBPA, TFPI, OS9, STEAP3, KRCC1, MYCL, SPDL1, CXCL9, THUMPD1, RREB1, WASHC4, FBXW2, NDC80, INSIG1, MAD2L1,
FBXO5, HPGD, POSTN, SLC22A1, CLEC2B, PPP1R12A, NR3C1, SPC25, CSGALNACT1, SUV39H1, NCAPD3, UNC50, HMGB1, CKS1B, CIT, CDC25B, KIF18B, ACSL1, ESR1, UBP1, SMC4, C4BPA, PSMA2, CD40, BUB1B,
NUP50, TAF5, PTGES3, HOXB2, NID2, KIF11, DPYD, LARP4, TXNDC9, CDC20, ACTR6, ADCY1, GREB1, OSBPL8, ID1, CKAP4, NELL2, LMNB2
